Organism: Homo sapiens
Source: Harmonizome dataset NIBR DRUG-seq U2OS MoA Box Gene Expression Profiles
Set type: drug perturbation
Association: gene-drug perturbation associations by differential expression of gene following drug perturbation
Measurement: gene expression by RNA-seq

Decreased expression (1):
- URB1 (URB1 ribosome biogenesis factor)

Gene list: AA-51-RY00_1uM
Dose=1uM, Chlorambucil (Novartis, 2708)
Link: https://pubchem.ncbi.nlm.nih.gov/compound/2708
